# BRD-K43389698_BMS-387032_MCF7_3_h_0.04_um

Organism: Homo sapiens
Source: Harmonizome dataset LINCS L1000 CMAP Signatures of Differentially Expressed Genes for Small Molecules
Set type: small molecule perturbation
Association: gene-small molecule associations by differential expression of gene following small molecule perturbation
Measurement: gene expression by L1000 assay

Increased expression (56):
CYP1B1, IL1RN, NTS, BHLHE41, MAOB, FGFR3, PAPSS2, SERPINA3, GNAI1, ADD3, ITM2A, FLRT2, STAR, DEFB1, PAPSS1, IL1R2, DLK1, PEG3, EIF5A, RBP1, TRIB2, PSAT1, SPART, PRKCZ, AKR1B10,
SERPINE2, LAPTM4B, SPARC, RGS2, HSD11B1, CHI3L1, TM4SF1, SATB1, DRC9, TNFAIP6, 1060P11.3, SORD, STAT3, TLR4, TNFAIP2, CCL20, TSPAN8, CSTA, DCN, DAXX, ADO, ALDH1A1, CILP, FBN1, CXCL8,
MMP7, AQP9, PRKAR2B, CFH, IARS1, CXCL6

Decreased expression (31):
HOXB7, SAMSN1, LMO3, NETO2, CAMK2N1, C1QA, PHLDA1, CXCL9, CD200, ACTG2, CADM1, DUSP6, IGL, CEBPA, AUTS2, HLA-DPA1, IGKC, AMIGO2, XIST, ADM, LGALS3, C1QB, RPL31, PHLDA2, NAV2,
IER5, DENND1B, PEG10, EIF2AK3, SLC5A3, ENPP2
